Set: Tamoxifen-2.5 mg/kg in Corn Oil-Rat-Liver-3d
Species: Rattus norvegicus
Database: Enrichr library DrugMatrix
Set type: genes differentially expressed in rat or human cells and tissues after a compound
Resource: https://ntp.niehs.nih.gov/drugmatrix/

Up-regulated or higher (330):
Abhd14b, Acaa1b, Acaa2, Acadvl, Acsl1, Acsl4, Adi1, Adprs, Agxt2, Ahcy, Ak3, Akr1a1, Akr1d1, Alad, Alb, Aldh3a2, Amacr, Anapc5, Apcs, Apoa1, Apoa2, Apoa5, Apoe, Arrdc2, Tat,
Atp5f1d, Atp6ap2, Atrn, Baat, Bckdhb, Bet1, Bola1, Bri3, Bsg, Bzw1, C13h1orf115, C17h6orf62-ps1, C4bpa, C5l1, Cavin3, Ccdc47, Cd14, Cd1d1, Cd302, Cdc42, Cdo1, Cept1, Ces1c, Ces1e, Ciapin1,
Cideb, Cisd1, Cldn3, Clec4f, Cmbl, Cmpk1, Cnppd1, Coa5, Cox7a2l, Cp, Cpb2, Cpn1, Cpq, Cpt1a, Cpt2, Crem, Crym, Csad, Cth, Ctsc, Cul3, Cxcl9, Cycs, Cyp2a2, Cyp2c11,
Cyp2c22, Cyp3a18, Ddx1, Degs1, Depp1, Dhtkd1, Dio1, Dmgdh, Dnajb9, Dnajc12, Dnpep, Dram2, Echs1, Eif2s1, Eif5, Enpp2, Ephx1, Erlin1, Erp29, Etf1, Fabp7, Fam98a, Fcf1, Fmo1, Fmo5,
Ftcd, Fth1, Gadd45gip1, Gamt, Gars1, Gc, Gdi2, Ggcx, Gjb1, Glyatl2, Gnmt, Golga7, Grpel1, Gsr, Gsta2, Gstm1, Guk1, Haao, Hacd2, Hacl1, Hadh, Hal, Herpud1, Hikeshi, Hnrnpa1,
Hoga1, Hsd17b2, HSD3B, Hsd3b7, Hspa13, Hspa8, Hspe1, Idh3g, Inmt, Insig2, Ipo7, Isyna1, Itih3, Itm2c, Itpa, Kansl1l, Kansl2, Kat2b, Khk, Kiaa1191, Kynu, Lamp1, Lamp2, Lcat, Ldha,
Lias, LOC120101643, Lrp11, Macrod1, Mal2, Manba, Maob, Marchf6, Mat1a, Mbl1, Mccc1, Mcee, Minpp1, Mogs, Mpc1, Mpnd, Mpst, Mrfap1, Mrpl16, Mrpl17, Mrpl28, Mrpl9, Mrps23, Mrps25, Mrps7,
Msrb1, Mtch2, Naxd, Ncln, Ndufa10l1, Ndufb11, Ndufb8, Ndufs7, Nedd8, Nek7, Nipsnap1, Nit1, Nit2, Npm1, Nr0b2, Nr1i2, Nsun2, Nubp1, Orm1, P4hb, Parl, Pbld1, Pccb, Pck1, Pdia3,
Pdia4, Pdpk1, Pfdn5, Pfkfb1, Pgk1, Pgrmc1, Phb2, Pitpnb, Pkdcc, Pkig, Plg, Plrg1, Pmvk, Pnpla2, Pnrc2, Pold4, Pole4, Polr2g, Ppa1, Ppm1b, Ppp1cc, Prdx1, Prdx4, Psma1, Psma6,
Psmb7, Psmc1, Psmc5, Psmd6, Psme1, Psmg1, Ptgis, Ptgr1, Pttg1ip, Puf60, Pum3, Pxmp4, Rab11a, Rab29, Rab3ip, Rack1, Rcbtb2, Rdh10, RGD1563521, RGD1564906, RGD1565889, Rheb, Rnh1, Rpl12, Rpl23,
Rpl6, Rps19, Rraga, RT1-Da, Sar1b, Sc5d, Sccpdh, Scp2, Sdf2l1, Sdhb, Sds, Sec11a, Sec22b, Selenop, Serp1, Serpina10, Serpina3n, Serpind1, Sf3b2, Sft2d1, Slc10a1, Slc16a1, Slc22a7, Slc25a10, Slc25a20,
Slc25a3, Slc27a2, Slc37a4, Slc3a2, Slc6a13, Slco1a1, Smim14, Spp2, Srsf5, Stac3, Stradb, Sub1, SULT1C1, Sult1e1, Swi5, Taldo1, Tcp1, Timm13, Timm23, Tmbim6, Tmed2, Tmem205, Tmem256, Tmem50a, Tmpo,
Tmt1a, Tpm4, Tprg1l, Tram1, Trap1, Trappc6a, Trir, Tspan12, Ttc1, Ttn, Tuba1b, Tubb4b, Txnip, Ube2b, Ube2z, Ubl4a, Ubqln1, Ugdh, Ugt2b15, Unc50, Urah, Uso1, Vdac2, Vps25, Vps29,
Wdr12, Yipf1, Yipf5, Yrdc, Znrf1

Down-regulated or lower (270):
Psmb3, Pon1, Chchd3, Glod5, Acly, Rps8, C3, Scn4a, Clta, Rrbp1, Nme2, C2, Tsc22d1, Ran, Tmem150a, Sypl1, C9, Ldhal1, Inhbe, Stard10, Ndufs2, Manf, Sumo3, Aadat, Notch2,
Pcbp1, Etfb, Asic3, Vdac3, Katnbl1, Plpp3, Acat1, Vegfa, Eef2, Nrep, Ndufa3, Ninj1, Fam120a, Cdip1, Rab5if, Slpi, Abi1, Rbm8a, Rpl32, Kank1, Amfr, Faap24, Aox1, Nsdhl, Smad5,
Eci3, Dpys, Adora3, Atp5mc2, Tceal8, Comt, Icam1, Rtcb, Ece1, Tacr1, Wdr83os, Ppp4r3a, Ndufb10, Rps17, Slc25a25, Sdc2, Stmn1, LOC120102456, Cyp1a2, Slco2b1, St3gal6, Srd5a1, Pon2, Clpx, Dgat2,
Ndufb7, Cdc50a, Pdia5, Atp5mc1, Popdc2, Mag, Asgr2, Serping1, Dnajc3, Tln2, Avpr1a, Nfib, Acadl, Psmb4, As3mt, Ppcs, Zc3h15-ps3, Pts, Ndufv2, Fbxw5, C4bpb, G6pc1, Eef1b2, Ybx3, Tmem135,
Rps11, Cltc, F5, Selenbp1, Vtn, Churc1, Gclc, Ca3, Apoc1, Prelid1, Park7, Hmga2, Abcb11, Reep6, Cyp2f4, G0s2, Nptxr, Psma5, Atp5f1a, Slc25a30, Ibsp, Mrps5, Son, Tspan31, Jpt2,
Enpp3, Osgin1, Chpt1, Atp5f1c, Rpl10a, Mif, Chst10, Hibadh, Banf1, Adtrp, Esd, Lactb2, Sert1, Pgap6, Lman1, Gnpnat1, Os9, Ehhadh, Atp5mf, Ghdc, Uqcrh, Pah, Hspa5, Vkorc1, Mrpl41,
Azgp1, Map2k5, Tyrobp, Rbis, Gabarap, Gk, Sult2a1, Ltap1, Dapk1, Akr1c14, Lipc, Rps20, Kmo, Ndufb5, Tgm2, Secisbp2l, Cyp51, Capn15, Ddx6, Adhfe1, Aldh6a1, Hnrnpm, Mgat3, Dcxr, Glul,
Arf4, Mdh2, Gbe1, Ang, Cdh1, Kdelr2, Tpcn1, Acss2, Plbd1, Man1a1, Dusp2, Nlgn2, Bach1, F10, Fads2, Pcsk7, Dstn, Cd74, Vmp1, Pigr, Perp, Rbbp7, Pgam1, Pacc1, Rida,
Aif1, Rps3a, Zfp36l1, Pklr, Mgst1, Tmem176a, Mrps35, Auh, Pemt, Fabp1, Tgoln2, Lgals8, Rpsa, Rnaset2, Sparc, Ugp2, Ccl6, Syvn1, Asgr1, RGD1565157, Isca2, Eif3h, Pyroxd2, Vps51, Cyp4f6,
Sdhd, Cxcl12, Copz1, Cox7b, Timm10, Serpina3c, Gstt3, Mtx2, Ppp1r3c, Retsat, Irak1, Cyp2c6, Kcna2, Mtarc2, Luc7l2, Slc19a2, Rpl29, Myh9, Fetub, Atp6v1c1, Selenoh, Rpl10, Hmgn1, Hsbp1, Decr1,
RGD1561181, Tpt1, Rbp1, Fam162a, Hrg, Ybx1, Pecr, Fads1, Hsd17b10, Pxmp2, Prph, Rnf130, Sult1a1, Abcc6, Wsb2, Serpina3m, Ubl3, Oaf, Pabir1, Rnase4
